AC-53-HJ29_0.1uM
Homo sapiens, Harmonizome dataset NIBR DRUG-seq U2OS MoA Box Gene Expression Profiles

Dose=0.1uM, Cilengitide, Integrin binder;Integrin alphavbeta5 Antagonists;Integrin alphavbeta3 (Vitronectin) Antagonists targeting ITGAV, ITGB3, ITGB5, ITGA6 (Novartis, 176873)

Link: https://pubchem.ncbi.nlm.nih.gov/compound/176873
Set type: drug perturbation
Association: gene-drug perturbation associations by differential expression of gene following drug perturbation
Measurement: gene expression by RNA-seq

Increased expression (2):
- GAPDH (glyceraldehyde-3-phosphate dehydrogenase)
- RPS13 (ribosomal protein S13)
